Set: esrra 19901197 kidney lof mouse gpl1261 gse16623
Species: Mus musculus
Database: Enrichr library TF-LOF Expression from GEO
Study: GSE16623
Set type: genes differentially expressed after knockdown, knockout, mutation or overexpression of the named gene
Resource: http://www.ncbi.nlm.nih.gov/geo/

Up-regulated or higher (466):
1010001B22Rik, 1520401O13Rik, 1700085C21Rik, 2610042L04Rik, 2810038L03Rik, 4930535F04Rik, 4930542N06Rik, 4933433G19Rik, 5033404E19Rik, 5330411J11Rik, 5430434I15Rik, 5730507C01Rik, 5830405M20Rik, 9130019P16Rik, 9230112E08Rik, A030005K14Rik, A930002H02Rik, Aadac, Aak1, Aamp, Abat, Abcb10, Abcc4, Abcd4, Acaa2,
Acp5, Acp6, Acsm5, Acss1, Acvr1c, Adam21, Adam32, Adgre1, Adgrl3, Adk, Adra1a, Agmo, Agps, AI853106, Aifm3, Akr1c21, Akr1e1, Aldh1l1, Aldoa, Aldob, Alx3, Angptl2, Ank3, Ankib1, Ankrd28,
Ankrd33b, Ankrd34b, Anks1b, Anp32e, Apeh, Apoe, Appbp2, Asah2, Aspa, Aspscr1, Asrgl1, Atg3, Atp1a2, Atp4a, Atp5f1a, Atp5pd, Atp6v1g1, Azgp1, B3galt5, Baiap2, BC053393, BC057079, Bdh2, Bet1l, Birc6,
Bpnt1, Btn1a1, C2cd2l, C78344, C80889, Ca3, Cabcoco1, Cabp2, Cacna1a, Cadm4, Cbln1, Cbs, Ccdc88c, Ccrl2, Ccs, Cd207, Cd79a, Cd81, Cdh2, Cdhr2, Ceacam2, Cend1, Cep120, Ces1d, Cfap298,
Cfap36, Chga, Chrdl1, Ciart, Cimap1a, Cimip2a, Cisd3, Cldn9, Clybl, Commd8, Coq10b, Cotl1, Cox8b, Cpne4, Cth, Ctsd, Ctsll3, Cwh43, Cxcl16, Cxcr4, Cpn1, Cyp27a1, Cyp2a5, Cyp2c23, Cyp2d12,
Cyp2d9, Cyp2e1, D5Ertd615e, D630023F18Rik, D730048M19Rik, D7Ertd526e, Dact2, Dbp, Dcun1d1, Dhtkd1, Dio2, Dkkl1, Dnajc6, Dnase1l3, Dock10, Dock9, Dpyd, Dqx1, Dusp9, Eea1, Egflam, Egr1, Eif5b, Eloc, Elovl5,
Emp2, Eno1, Eno1b, Entr1, Hlf, Epb41l3, Epm2a, Erg, Erg28, Ergic1, Erich6, Esrp1, Fam107b, Fam227b, Faxc, Fbn1, Fbxw13, Fbxw23, Fcgr2b, Fcrl1, Fech, Flnb, Flt4, Fndc5, Fut9,
Fxr1, Gabrb3, Gbf1, Gcc1, Gdap1, Gdap1l1, Gins2, Glb1l2, Glod4, Glod5, Gm1123, Gm15886, GM19879, GM19974, Gm867, Gnmt, Gnptab, Gnrhr, Gpi1, Gprasp3, Gsdmcl2, Gstk1, Gstm5, Gstt1, Gstz1,
Gtpbp1, Guca1b, H2-Aa, H2-DMa, H2ac25, H60c, Hao2, Hapln3, Hemk2, Hepacam, Herpud1, Hes6, Hira, Hivep3, Hjurp, Hmgb1, Hnmt, Homer1, Hspa12a, Htra1, Hycc1, Ifi27, Ift54, Ift88os, Ighm,
Igsf5, Il1rap, Inip, Insig1, Insyn2b, Iqce, Iqsec2, Iscu, Itm2b, Ivns1abp, Jade1, Jmy, Kat6b, Kcnab2, Kcnk3, Kcnq5, Kcp, Kitl, Klf13, Klf9, Klhl11, Klhl24, Kmt2a, Krt10, Ktn1,
Lamtor2, Lbh, Lgals1, Lhx8, Lipt1, Lmo4, Lmo7, Lnpep, LOC100047123, LOC100503611, Lrcol1, Lrrtm1, Ltc4s, Ltn1, Mapk3, Marchf10, Mbd4, Mccc2, Mcm10, Mef2b, Mef2d, Mettl1, Mex3d, Mgst2, Mideas,
Mier1, Mknk2, Mmd, Mgat2, Mpv17l2, Mpzl2, Msn, Mtarc2, Mtmr6, Mtor, Muc20, Mxd1, Myl10, Nab2, Napsa, Nav3, Ncam1, Ncoa2, Ndrg2, Nefl, Neurog2, Nfic, Ninj2, Nkx1-2, Nmral1,
Noct, Nol3, Nox4, Npr2, Nqo1, Nrarp, Nsdhl, Nsg1, Ntng1, Olfm4, Orly, Osbpl5, Osgepl1, Oxct1, Pabpc4l, Palld, Pals1, Pbld2, Pcdh15, Pcyox1, Pde7b, Pdk2, Pdxp, Per2, Pex2,
Pfkfb3, Pfkp, Pipox, Pitpnc1, Pklr, Pla2g5, Plekhb1, Plekhb2, Plekhf2, Plin2, Pls1, Pou1f1, Ppara, Ppp1cc, Ppp3cb, Ppp4r1l-ps, Preb, Prkag3, Prnp, Prrg2, Prtg, Pskh1, Ptgis, Ptgr1, Ptprd,
Qprt, Rab11fip4, Rab42, Rabgap1l, Ramp1, Rasl2-9, Rbfox1, Rcor3, Rdh16, Relch, Rgs17, Rhox6, Rictor, Riox2, Rnf227, Snurf, Rora, Rreb1, Rtcb, Rundc3a, Samd4, Sardh, Sc5d, Sectm1b, Selenbp1,
Selenos, Selp, Sema5b, Senp8, Sephs2, Septin12, Sergef, Siae, Slc20a2, Slc22a22, Slc25a11, Slc25a36, Slc25a39, Slc2a5, Slc35b4, Slc5a2, Slc66a2, Slc6a20a, Slc9a5, Slco2a1, Smg7, Sms, Snhg14, Sos1, Spns3,
Spp2, Sprr2h, Spty2d1, Srsf2, Ss18l2, Steap3, Sugct, Tbl1xr1, Tbx4, Tc2n, Tef, Tet1, Thap4, Tkt, Tmbim4, Tmem242, Tmem248, Tmem256, Tmem38b, Tmem50a, Tmem74, Tmem8b, Tmtc4, Tnfrsf21, Tpm3,
Tpmt, Tpst1, Trak1, Trarg1, Trav13-5, Tspan7, Tstd1, Ttc39c, Ttc9c, Ttyh3, Tufm, Txndc11, Txnrd3, Ubac2, Ube2d3, Ube2h, Ube2r2, Ugdh, Ugt1a1, Ugt1a6a, Ugt2b34, Unc13b, Unc5a, Urah, Ush1c,
Usp2, Usp37, Vasn, Vldlr, Vps13c, Vstm2b, Vwa2, Wdr82, Wfikkn2, Wnt7a, Wtip, Wwox, Yipf6, Ywhaz, Zfp706, Zic5

Down-regulated or lower (496):
1200003I10Rik, 1500002K03Rik, 1700030K09Rik, 2810403G07Rik, 2810455O05Rik, 4921509J17Rik, 4930439G18Rik, 4930442G10Rik, 4930471E19Rik, 4930478M09Rik, 4930519N06Rik, 4932432N04Rik, 6030400A10Rik, 6430598H11Rik, 6720477C19Rik, 9130004C02Rik, 9530010C24Rik, A430005L14Rik, A430081F14RIK, AA409087, Abi2, Acad9, Ackr2, Acnat2, Acox3,
Adam11, Adam17, Adamts2, Adap2, Adcy1, Aff1, Afm, Agap1, Agtrap, AI314604, AI317158, AI451250, AI465300, Airn, Alcam, Ankrd11, Ankrd39, Ap1s2, Apobec4, Apoo, Aqp6, Arhgap6, Arhgef18, Arhgef7, Armcx3,
Asb11, Asb9, Atg5, Atox1, Atp5f1e, Atp5mc1, Atp5me, Atxn7l1, AU019754, Avpr1a, AW987390, B230114P17Rik, Bag4, Bbln, BC003965, BC023829, Bcl2, Bfar, Bgn, Blmh, Bmal1, Brd3, C130068B02Rik, C330018D20Rik, Ca2,
Ca4, Calu, Capn15, Carnmt1, Casp6, Cavin2, Ccdc141, Ccdc180, Ccdc28b, Ccdc43, Ccdc66, Ccdc80, Ccl21b, Ccne2, Ccnt2, Cd24a, Cd93, Cdkl4, Ceacam11, Celf4, Cenpa, Cenpf, Chchd3, Chfr, Chid1,
Chmp6, Chn2, Ckap2, Ckb, Cldn16, Clk3, Cln3, Clptm1l, Cmc2, Cmtm6, Cndp2, Cntn1, Col13a1, Col16a1, Col18a1, Col1a1, Col1a2, Col3a1, Col4a1, Col4a2, Col5a2, Col6a1, Coprs, Cox5a, Cox5b,
Cox7a2, Cpxm1, Crip2, Crispld2, Crot, Csnk1g1, Csnk2a2, Ctnnal1, Cts7, Ctsc, Cxcl1, Cxxc1, Cyb561, Cytip, D17892, D5Ertd579e, Dagla, Dbf4, Dbn1, Dclre1a, Dcun1d5, Ddias, Ddit4l, Ddr1, Ddx5,
Defb5, Desi1, Dnajc15, Dpp7, Dstn, Dus3l, E130308A19Rik, Eci3, Ecm1, Eif2s1, Eif2s2, Eif4e3, Eif5, Elf1, Emp1, Enpp6, Eogt, Epb41l4a, Eral1, Ergic2, Esrra, Exoc3l4, Exoc8, Ext1, Fabp5,
Fam25a, Fam98a, Farp2, Fbln7, Fermt2, Ferry3, Fgf1, Fignl1, Fkbp1a, Fmnl2, Foxo4, Frmpd3, Frrs1, Frrs1l, Fsaf1, Gaa, Gabarapl1, Garem2, Gas6, Gcgr, Gclc, Gdap1, Ginm1, Git2, Gm15848,
Gm16982, GM19393, Gm19710, Gm20559, Gm8615, Gm9706, Gm9983, Gmds, Gnai1, Gpatch2, Gpr137b-ps, Gpr85, Grb10, Gria2, Grwd1, Guca2a, H2ac23, Hbs1l, Hdgfl2, Heatr1, Hepacam2, Hjurp, Hmgn1, Hpgd, Hspa4,
Hspa4l, Dap, Iars1, Idh3b, Ifi205, Ifi27l2a, Ifi44, Ifnar2, Ift80, Il10rb, Ildr2, Isca2, Isg20, Itga6, Josd2, Kansl1, Kat2a, Kcnq1, Kcnq1ot1, Kdm5a, Klk1, Klk1b11, Klk1b24, Klk1b5, Klk1b9,
L3mbtl3, Lamb1, Dld, Lifr, Litchi, Lman2l, Lmf1, Lmtk3, Lpin2, Lpl, Luc7l2, Ly6a, Ly6c1, Lynx1, Mab21l4, Macrod2, Magel2, Map3k20, Mapkapk2, Mapkapk3, Mast2, Mbd2, Mcm2, Mcm3, Mcm4,
Mcm5, Mcm9, Mdfic, Mdh2, Med1, Mfhas1, Micos10, Miga2, Miox, Mki67, Mmp23, Mms22l, Mogat2, Mpnd, Mrpl34, Mrps2, Mrps33, Mrrf, Msl3, Mt1, Mtr, Mycn, Myh9, Myl12a, Mylk,
Myo1c, Nap1l1, Nars1, Ncan, Nccrp1, Ndc1, Ndufa10, Ndufa13, Ndufb10, Ndufb2, Ndufb6, Ndufb7, Ndufb9, Ndufc2, Ndufs6, Ndufv1, Nek6, Nfxl1, Nherf2, Ninj1, Nipbl, Nme2, Nrep, Nsd2, Nup210,
Nup62, Ogdh, Ormdl1, Osbpl1a, Otud4, P2ry10b, Pabpn1, Pafah2, Pals2, Papola, Paqr5, Pbk, Pclaf, Pdilt, Pex6, Phaf1, Pi4k2a, Pi4k2b, Pierce2, Pisd-ps3, Pitpnm1, Pkm, Pla2g7, Plcd1, Plcg2,
Plin5, Plk4, Plod2, Plpp3, Plxnb2, Rpa2, Polrmt, Ppargc1a, Prkar1b, Prss23, Prxl2a, Psen1, Psma1, Ptgds, Ptgr2, Ptprm, Rab28, Ralbp1, Rbpms, Rcan2, Rdh14, Relch, Rgs19, Rhoc, Rmdn3,
Rps20, Rps6ka1, Rragd, Rwdd4a, Sav1, Sdha, Serpinh1, Setd2, Sf3b1, Sgcb, Sh3d19, Sh3glb1, Sh3pxd2a, Sh3rf1, Shisa4, Shisa5, Shmt1, Slain1, Slc13a3, Slc19a2, Slc1a5, Slc22a12, Slc22a26, Slc2a4, Slc31a2,
Slc34a2, Slc38a7, Slc39a14, Slc39a5, Slc4a1, Slc7a8, Slco1a6, Slco3a1, Smad4, Smc4, Smg5, Sod2, Sox4, Sparc, Spata6, Spcs3, Spire1, Sptlc2, Add1, Srgap1, Ss18, Stradb, Strip2, Sts, Stx16,
Stx18, Sucla2, Syt11, Sytl2, Tab2, Tagln, Tars3, Tbc1d9b, Tceal8, Tcn2, Tdp2, Terf1, Them7, Tiam2, Timm8a1, Tinagl1, Tmem132a, Tmem135, Tmem207, Tmem45a, Tmem62, Tnfaip1, Tomm5, Tomm7, Top2a,
Tpd52l1, Tpgs2, Tpm4, Tpx2, Trim35, Trpv4, Tspan1, Tspan9, Ttc4, Ttl, Tubb2a, Tubb5, Tubd1, Tubgcp4, Tufm, Txn2, Ube2m, Ugt2b37, Uqcrq, Usp3, Usp36, Vamp3, Vcl, Vegfd, Vipas39,
Wdr77, Wls, Wwox, Rad51, Yipf5, Ypel2, Zbtb20, Zcchc4, Zfand5, Zfp1006, Zfp386, Zfp398, Zfp513, Zfp628, Zfp809, Zfpm2, Zgpat, Zmynd8, Zp3, Zranb2, Zwint
